Gene list: Bosentan (hydrate)_NCI-H596
Species: Homo sapiens
Database: Harmonizome dataset Tahoe Therapeutics Tahoe 100M Perturbation Atlas
Description: Bosentan (hydrate) perturbation in NCI-H596 cell line (Tahoe Therapeutics)
Set type: drug perturbation
Association: gene-drug perturbation associations by differential expression of gene following drug perturbation
Measurement: gene expression by RNA-seq

Increased expression (90):
NFAT5, CD55, ATP1B1, UBA6, TRIO, AKAP12, RPL23, GRB10, KYNU, TRA2A, MDM2, NAMPT, NF1, PABPC1, SLC2A3, EZR, CANX, RPLP1, NPM1, HSP90AB1, NKD1, CCNI, S100A9, THSD4, UBC,
NAP1L1, RPS12, MAP1B, GPHN, SPTBN1, PRELID2, RBM39, RPL11, ASPH, GSK3B, TOR1AIP2, AKT3, NAV1, LOXL2, ADAM10, LRRFIP1, ENO1, ZMYND8, MMAB, BIRC6, HMGA2, FAM13A, ELL2, RPS8, MYOF,
RPS6, EIF4G3, SETD5, LMO7, RICTOR, B2M, GPRC5A, RPS3, EPS8, OSMR, FNDC3B, SMYD3, SBF2, RPS24, RPS25, RPS13, RPL36, STC1, TXNRD1, LOC102724023, JMJD1C, KMT2C, MAP4, TMSB10, AHNAK,
FLNB, THOC2, ANXA2, SRPK2, MAML3, YWHAZ, GBE1, IGFBP3, USP34, ABL2, RPLP2, SERPINE1, BRIP1, MYO1E, LPP

Decreased expression (55):
- FN1 (fibronectin 1)
- GAPDH (glyceraldehyde-3-phosphate dehydrogenase)
- NDRG1 (N-myc downstream regulated 1)
- VIM (vimentin)
- GPC6 (glypican 6)
- IMMP2L (inner mitochondrial membrane peptidase subunit 2)
- IGFBP5 (insulin like growth factor binding protein 5)
- AGAP1 (ArfGAP with GTPase domain, ankyrin repeat and PH domain 1)
- LDHA (lactate dehydrogenase A)
- FTL (ferritin light chain)
- PTMA (prothymosin alpha)
- HSP90B1 (heat shock protein 90 beta family member 1)
- ERO1A (endoplasmic reticulum oxidoreductase 1 alpha)
- SEMA3A (semaphorin 3A)
- SPAG9 (sperm associated antigen 9)
- MT2A (metallothionein 2A)
- RPL12 (ribosomal protein L12)
- NPAS2 (neuronal PAS domain protein 2)
- KMT2E (lysine methyltransferase 2E (inactive))
- PKM (pyruvate kinase M1/2)
- HSPA5 (heat shock protein family A (Hsp70) member 5)
- MKLN1 (muskelin 1)
- EGFR (epidermal growth factor receptor)
- PGK1 (phosphoglycerate kinase 1)
- TAF1D (TATA-box binding protein associated factor, RNA polymerase I subunit D)
- ITGB1 (integrin subunit beta 1)
- PARD3 (par-3 family cell polarity regulator)
- DSCAM (DS cell adhesion molecule)
- PTK2 (protein tyrosine kinase 2)
- CHD9 (chromodomain helicase DNA binding protein 9)
- RBPJ (recombination signal binding protein for immunoglobulin kappa J region)
- KDM5B (lysine demethylase 5B)
- PDE10A (phosphodiesterase 10A)
- ZFAND3 (zinc finger AN1-type containing 3)
- ATP2B1 (ATPase plasma membrane Ca2+ transporting 1)
- KCNMA1 (potassium calcium-activated channel subfamily M alpha 1)
- FTH1 (ferritin heavy chain 1)
- NSMCE2 (NSE2 SUMO ligase component of SMC5/6 complex)
- CXCL8 (C-X-C motif chemokine ligand 8)
- MEF2A (myocyte enhancer factor 2A)
- ACTG1 (actin gamma 1)
- PALM2AKAP2 (PALM2 and AKAP2 fusion)
- PITPNC1 (phosphatidylinositol transfer protein cytoplasmic 1)
- PRRC2C (proline rich coiled-coil 2C)
- PTGS2 (prostaglandin-endoperoxide synthase 2)
- HERC4 (HECT and RLD domain containing E3 ubiquitin protein ligase 4)
- MON2 (MON2 regulator of endosome-to-Golgi trafficking)
- SLC38A1 (solute carrier family 38 member 1)
- HLA-B (major histocompatibility complex, class I, B)
- PDE4D (phosphodiesterase 4D)
- RPL35A (ribosomal protein L35a)
- OGA (O-GlcNAcase)
- P4HA1 (prolyl 4-hydroxylase subunit alpha 1)
- TPT1 (tumor protein, translationally-controlled 1)
- PDLIM5 (PDZ and LIM domain 5)
